# TBK1

Organism: Homo sapiens
Source: Harmonizome dataset CM4AI KOLF21J CRISPRi Gene Perturbation Atlas
Set type: gene perturbation
Association: gene-gene perturbation associations by differential expression of gene A following perturbation of gene B
Measurement: gene expression by RNA-seq

TANK-binding kinase 1. The NF-kappa-B (NFKB) complex of proteins is inhibited by I-kappa-B (IKB) proteins, which inactivate NFKB by trapping it in the cytoplasm. Phosphorylation of serine residues on the IKB proteins by IKB kinases marks them for destruction via the ubiquitination pathway, thereby allowing activation and nuclear translocation of the NFKB complex. The protein encoded by this gene is similar to IKB kinases and can mediate NFKB activation in response to certain growth factors. [provided by RefSeq, Oct 2010] (NCBI Entrez Gene Database, 29110)

Increased expression (275):
APBB1IP, RAPSN, PRB2, SAMD11, ARHGEF15, SHCBP1L, ISM2, XCL1, SLC6A17, GATA2, IGF2, FAM131C, CDSN, RSPH10B, DRD4, EFCAB3, COL15A1, PHACTR3, C2orf78, CCDC87, BRDT, LRRC8C-DT, SPMIP3, ADAT3, CFAP43,
KLHL1, ZNF541, URM1, PLIN1, DNAJC5B, PDIA2, COLEC11, ENTHD1, CCNB3, HORMAD1, OR2B6, SPINK4, TM4SF1, NPAP1, SPINK6, CARD18, TRIM15, SLC5A9, SCGB3A1, KCNJ5, UMODL1, CRX, ANKK1, SPACA5, LRRC63,
LGALS4, LGALS2, MYO1G, TMC2, OVCH1, RGPD3, TMEM217, UBE2U, UMOD, OR10A6, SH2D6, ATP1A4, PDE7B, PAX8, SLC15A5, SSTR3, PBOV1, MYOM2, ETV7, LOC124901449, ST6GALNAC2, CXCL13, SPEM1, OR2T8, FMO2,
FMOD, PDF, OR6F1, APOBEC3H, TREX2, UNC93A, GBP4, PHF24, LOC124900192, LRTM3, OR1R1, LY6S, H2BC12L, SMIM43, H2BW1, DUSP29, AJM1, CCN5, ASB9, MYPN, CLIP4, ZSWIM2, PCDHB13, PTPRC, RRAGD,
H3-5, FRMD7, WEE2, CD6, LY86, C3orf80, CD79A, CACNA1S, GRAP, LY6H, KDM4B, LTB, ASZ1, CCR3, CREB3L3, SLC45A2, TLR4, IL5, ARID3C, CDC20B, TTC16, FAM135B, PRR15L, CHRNA1, STMND1,
EPX, PTPN20, LST1, FITM1, MAGEA9B, MMP3, SLCO2B1, SIGLEC15, PRH2, LYZ, IL19, ALOXE3, IFNL4, POF1B, HSD17B13, CYP2A6, C18orf63, CSF2RB, NPPA, MORC1, GOLGA6A, PMP2, OLFML1, AKNAD1, SERPINA5,
MAB21L2, C2CD4A, ACSM5, ITGAL, LRRC74B, PNLIP, KRTAP9-4, GPRC6A, GBX2, ZNF396, PPP1R27, SMPD1, MB, OR6B1, MMRN1, VMO1, GOLGA8R, CCDC178, OR52N2, TPRX1, TMEM132C, RP1, SERPINB5, GCM1, CD80,
ZIM2, PGR, GRAPL, LRRC38, PSMA8, ZPLD1, CD27, MYH7B, DCAF4L1, IFITM10, PPP1R3A, ORM2, CYTH4, PRR22, TMEM259, SLC25A10, PCYT2, FAM151A, NBPF9, SMC2, KCNQ4, VPS35L, LONRF1, RPS6, CREB5,
DGAT1, TMEM182, CDK2AP1, GNB1, TTC23L, EVC2, ZNF277, ENG, GCOM1, COL23A1, ALDH4A1, IRF2-DT, ST3GAL3, BOP1, ZC3H7A, STIP1, DKC1, ZNF610, DNAH1, PURG, TMEM268, TRIO, EIF4ENIF1, FAM241B, POLR1E,
WNT16, ERI3, EIF2B3, CEP135, PTPN14, MAPK13, PIH1D1, ERC2, PLXDC1, B4GALT6, CAPN2, SLC35D4, SBF1, TBPL1, SYT2, TPST2, MRPS11, IQSEC2, ZMYM5, FAM193A, PAFAH2, FBN1, UBE2J1, SHMT1, HS3ST1,
DHX57, ZNF732, ZNF582, IQCN, CAPN11, CPLX1, PFKFB1, EDN1, P2RX4, MARCHF10, HES7, GNAT2, SUPT7L, KIF13B, CANT1, TRAFD1, WDR43, TUFM, MYEF2, SH3D19, MFSD6, AIRIM, TCHP, TRIM24, ANO10

Decreased expression (121):
- PCDHGA7 (protocadherin gamma subfamily A, 7)
- SIDT1 (SID1 transmembrane family member 1)
- CD53 (CD53 molecule)
- NT5E (5'-nucleotidase ecto)
- SLC2A9 (solute carrier family 2 member 9)
- CBFA2T3 (CBFA2/RUNX1 partner transcriptional co-repressor 3)
- ZNF254 (zinc finger protein 254)
- UPK3B (uroplakin 3B)
- KLHL34 (kelch like family member 34)
- TAS1R1 (taste 1 receptor member 1)
- APOA1 (apolipoprotein A1)
- GDA (guanine deaminase)
- CCDC13 (coiled-coil domain containing 13)
- TTLL10 (tubulin tyrosine ligase like 10)
- ZNF703 (zinc finger protein 703)
- NLRP7 (NLR family pyrin domain containing 7)
- PTGER4 (prostaglandin E receptor 4)
- CD38 (CD38 molecule)
- BRINP3 (BMP/retinoic acid inducible neural specific 3)
- ASAH2 (N-acylsphingosine amidohydrolase 2)
- TUBB1 (tubulin beta 1 class VI)
- ASB14 (ankyrin repeat and SOCS box containing 14)
- LRRC43 (leucine rich repeat containing 43)
- SNX22 (sorting nexin 22)
- PLA2G2A (phospholipase A2 group IIA)
- C9orf43 (chromosome 9 open reading frame 43)
- VEGFD (vascular endothelial growth factor D)
- KLK4 (kallikrein related peptidase 4)
- SDR16C5 (short chain dehydrogenase/reductase family 16C member 5)
- TMEM179 (transmembrane protein 179)
- NR1I3 (nuclear receptor subfamily 1 group I member 3)
- ETV3L (ETS variant transcription factor 3 like)
- NR1D1 (nuclear receptor subfamily 1 group D member 1)
- TAFA5 (TAFA chemokine like family member 5)
- WLS (Wnt ligand secretion mediator)
- LDHAL6A (lactate dehydrogenase A like 6A)
- SWSAP1 (SWIM-type zinc finger 7 associated protein 1)
- GLB1L2 (galactosidase beta 1 like 2)
- TMEM198 (transmembrane protein 198)
- ABCB5 (ATP binding cassette subfamily B member 5)
- GLRB (glycine receptor beta)
- NCAM2 (neural cell adhesion molecule 2)
- MISFA (mitochondrial sheath formation associated)
- ITPRIPL2 (ITPRIP like 2)
- ZSCAN18 (zinc finger and SCAN domain containing 18)
- ZBTB41 (zinc finger and BTB domain containing 41)
- C5AR1 (complement C5a receptor 1)
- SAP25 (Sin3A associated protein 25)
- QRICH2 (glutamine rich 2)
- EPHA6 (EPH receptor A6)
- RABL2A (RAB, member of RAS oncogene family like 2A)
- IFNGR2 (interferon gamma receptor 2)
- ZNF222 (zinc finger protein 222)
- PDE6G (phosphodiesterase 6G)
- FHL1 (four and a half LIM domains 1)
- GIT2 (GIT ArfGAP 2)
- TNS2 (tensin 2)
- CEACAM19 (CEA cell adhesion molecule 19)
- BAG5 (BAG cochaperone 5)
- DRC11 (dynein regulatory complex subunit 11)
- BMP8A (bone morphogenetic protein 8a)
- HEATR4 (HEAT repeat containing 4)
- DHX35 (DEAH-box helicase 35)
- NEDD9 (neural precursor cell expressed, developmentally down-regulated 9)
- SACK1H (scaffolding CK1 anchoring protein H)
- SLC25A21 (solute carrier family 25 member 21)
- TMEM64 (transmembrane protein 64)
- DENND10 (DENN domain containing 10)
- SLC6A11 (solute carrier family 6 member 11)
- CDYL2 (chromodomain Y like 2)
- SPDYE17 (speedy/RINGO cell cycle regulator family member E17)
- CABIN1 (calcineurin binding protein 1)
- TRIM54 (tripartite motif containing 54)
- AIFM1 (apoptosis inducing factor mitochondria associated 1)
- ANKRD24 (ankyrin repeat domain 24)
- KLHDC9 (kelch domain containing 9)
- TBL1XR1 (TBL1X/Y related 1)
- CRLF2 (cytokine receptor like factor 2)
- ADAM32 (ADAM metallopeptidase domain 32)
- ATP5F1B (ATP synthase F1 subunit beta)
- MYO1B (myosin IB)
- TMEM63C (transmembrane protein 63C)
- COL14A1 (collagen type XIV alpha 1 chain)
- ZNF784 (zinc finger protein 784)
- DDX46 (DEAD-box helicase 46)
- LPAR1 (lysophosphatidic acid receptor 1)
- JADE2 (jade family PHD finger 2)
- FRY (FRY microtubule binding protein)
- C2CD4C (C2 calcium dependent domain containing 4C)
- CSF1 (colony stimulating factor 1)
- PLLP (plasmolipin)
- FMO3 (flavin containing dimethylaniline monoxygenase 3)
- SLC24A4 (solute carrier family 24 member 4)
- GPNMB (glycoprotein nmb)
- NEU1 (neuraminidase 1)
- MPHOSPH8 (M-phase phosphoprotein 8)
- TIGD7 (tigger transposable element derived 7)
- PCDH1 (protocadherin 1)
- ZNF678 (zinc finger protein 678)
- PJA2 (praja ring finger ubiquitin ligase 2)
- UQCRH (ubiquinol-cytochrome c reductase hinge protein)
- PTPN18 (protein tyrosine phosphatase non-receptor type 18)
- KLHDC8A (kelch domain containing 8A)
- GBE1 (1,4-alpha-glucan branching enzyme 1)
- CHAMP1 (chromosome alignment maintaining phosphoprotein 1)
- ANKRD33B (ankyrin repeat domain 33B)
- KLRG1 (killer cell lectin like receptor G1)
- STT3B (STT3 oligosaccharyltransferase complex catalytic subunit B)
- SDHAF4 (succinate dehydrogenase complex assembly factor 4)
- GNA13 (G protein subunit alpha 13)
- BBC3 (BCL2 binding component 3)
- BTRC (beta-transducin repeat containing E3 ubiquitin protein ligase)
- RBP2 (retinol binding protein 2)
- POLR3GL (RNA polymerase III subunit GL)
- FSIP1 (fibrous sheath interacting protein 1)
- SLC38A4 (solute carrier family 38 member 4)
- PAIP2B (poly(A) binding protein interacting protein 2B)
- ITGA4 (integrin subunit alpha 4)
- GSK3B (glycogen synthase kinase 3 beta)
- CPSF4 (cleavage and polyadenylation specific factor 4)
- C8orf33 (chromosome 8 open reading frame 33)
